RUNX1 (DataSet_01_245)
Homo sapiens, KnockTF

Method: differential expression after knockdown or knockout of a transcription factor or cofactor; direction is not given

Most changed genes, in the source's order (500):
NCR2, CIMAP3, BCL3, ID2, TOP1MT, CHDH, FMO1, ZNF683, MGAT3, FLJ45079, L1TD1, CMA1, CCR9, DAB2IP, CTTN, DOCK3, VWA5A, CLPS, SCGB3A2, TBXAS1, KCNMB1, SAR1B, RUNX1, LGALS1, OR11A1,
ITGB7, OXT, FAM178B, DNAH10, CCR1, ITGAM, IGF2BP2-AS1, TERT, CCR7, GABRG2, CD52, RIPOR1, MIAT, RDH10, ZNF843, PLEKHG3, HUS1B, RET, LOC100132741, CXCR3, FGR, KDM8, C2CD4C, LOC389033, HBG1,
FAM30A, RPL13AP17, WNK2, GAS7, GYPA, PRDM1, MFAP4, UBAC2, NUMBL, MYO1F, PROP1, POLR3E, MAG, EPHX3, ASIC4, FKBP4, RNASE13, NCR3, SNAI3, RAG2, DAB1, ARHGAP42, WIPI1, PROZ, SLAMF7,
GPR161, NANOS2, DNASE2, HHIP, TNFSF10, WDFY4, INKA2, ARHGAP18, P3H3, IK, CYB561, GPR162, CTXN1, VWA7, PTCRA, FCER1G, TMEM229B, CXCR5, HK2, GALC, PFKFB4, TMEM150A, VAX2, FBXO24, IQSEC1,
ZNF771, SOX8, CREB3L1, TMT1A, MOG, SNAI2, WDR93, ODC1, TFDP2, SIGLEC15, PLGRKT, FOXC1, ALPG, GPR183, ARPP21, CD86, NIP7, LOC390940, H4C11, EGLN1, TMEM71, ATP11C, TSC22D3, CDKN2D, S100P,
UBXN10, PRAM1, SPINK4, BEX2, ZNF821, C17orf67, SCAMP1, SYNM, ACSL6, NKAPL, PRIMA1, ACY3, GPR65, LTC4S, NUDT15, ZP1, CRAT, MT3, SLC35H1, DNTT, MYT1L, OSTC, ANXA3, PCDH8, SPRR1A,
UTF1, WNT3A, CNR2, CSGALNACT1, KIRREL2, GPR171, GBP2, DNAH7, STX1A, TMEM82, PLOD3, PITX3, FRMD4A, SCN3A, CYTH4, CASC3, H4C6, FLJ34208, INO80D, EPHB4, GML, CMAS, RAG1, PROM2, EGFL7,
STARD3NL, AGO4, LBH, ARMC6, PFKFB2, GP1BB, TSHR, OPTN, ASB10, FGFBP2, OTOF, XPR1, DMTN, MBP, ATL1, NDUFA5, DIRC1, ALDH3B2, FUCA1, ENPEP, VPREB1, SLC35F3, BIN2, ADM, KLF16,
MYO1A, IDUA, LYPLA1, SFTPA2, TLN2, REREP3, ITM2C, TDRD10, CLSTN3, DNMT3B, IFI27, RAB36, SPRNP1, PTPRU, LGMN, TAAR5, DUSP9, ARNT, HDAC9, RAB38, HYAL2, RENBP, HIPK3, MYH11, RGS9,
VIM, TK2, PTPRK, PI3, TRIM54, P2RY10, OR2H1, SOCS3, PLAAT5, EFNA3, DTNA, CCL16, H2AC8, ARPC1A, LSM14A, PRSS36, MAF, UNC93B1, TMEM151A, CD1B, DDAH2, CTSW, PIM2, HEBP2, CTRB2,
GLCCI1, IL10RB, ANKRD46, MARVELD1, NEK4, FBLN5, BMPR1B, EIF3F, IFITM5, TAFA5, CCL24, MTFP1, ALPP, MAP3K8, MAPK4, RGCC, KAZALD1, NT5DC2, TMEM217, PAX4, H2BC26, APBB2, ARHGAP22, NECTIN2, CD4,
H3C15, WFDC3, HTR1B, PRMT5, HAMP, MMP28, ZNF517, PROC, FAM131C, CD1A, LOC100131138, DOK4, NDRG1, LCTL, LOC84931, ATP6V1E2, MLC1, DLG4, CDH22, PCDHA7, TMSB10, IL17RE, MIR155HG, ABTB3, PIF1,
CYP27B1, NUDT8, MZB1, MIR146A, STXBP1, LOC389043, CYP4A11, HMX3, MARVELD2, TMEM50B, EYA1, ASPRV1, PDCD1, PCGF5, PHTF1, FAS, RAPGEF5, CREM, SPNS2, ACP7, KRT86, ICMT, DIXDC1, P2RX2, YWHAH,
GNG13, GPR18, SPRY1, RELT, DAP3, FBXL19, ADTRP, ADGRG1, ZSCAN4, RRBP1, ARHGEF15, ANKRD50, ISLR, CST7, ZC3H7B, DNAH2, RGS1, MAST4, SMAD6, SHQ1, PPP1R1C, HCST, DLEU1, KRT33B, SPSB4,
RUVBL2, GPR68, RBM15B, METTL26, LOC100129269, MMP25, CAND1, PTP4A3, TRAF1, KLF3-AS1, UMODL1-AS1, DHRS7, ZNF286B, B3GNT7, FOXN4, STS, P2RX4, NQO1, DUSP10, GDAP1, CCT8, RASSF4, TBATA, DPF1, HCG27,
CPNE7, RASGRP2, STAT4, MOCS2, SARS2, PIERCE2, CXXC5, DUSP8, LMNB2, LIPI, EPHB6, KCNJ11, RTBDN, FTSJ1, FOSL2, PAFAH2, RUVBL1, KCTD7, H4C15, SDSL, RYR3, TLE4, CTSH, ANXA6, TNF,
REC8, LOC145820, ANXA2, DISP2, RNASET2, PEG3, LOXL3, RFX8, TMEM63B, LOC340508, TAC3, ADGRE5, ELFN2, FMNL3, GLIPR2, PRR19, INS, SIX2, C15orf62, LSM7, MOGS, MAGED1, EPHA1, MYO1G, PRELID3A,
PYDC1, KCNK1, IRS2, KCTD19, JAML, KCNA3, FAR2, SALL2, EVPLL, BTN1A1, HAPLN3, TLN1, RAB8B, GNG7, HOXC9, SHISA4, LNP1, H4C12, RNASE4, CNNM3, SLC29A4, NAT10, ALOX5AP, OTULINL, IL6R,
GDF11, GCA, GOLGA7B, DAAM2, LRP6, SNX27, C12orf75, CD82, HIF3A, PSMB5, ANK2, ZMYND12, MACROD1, SNAP25, ARPC3, S100B, TRIM38, TMEM170B, CD7, ATP23, SP9, HSP90AB1, RPRD1B, SMIM24, UBL7,
ADORA2A, PWP2, ACKR5, P2RX7, MAGEF1, RHOV, ANKRD37, POLR3G, MMP17, HBEGF, LRRC26, RRP7BP, SACK1G, DZIP3, CNMD, LRRC38, COL27A1, KIFC1, PLEKHH3, DEXI, CCR2, INPP5A, RTL10, ZNF630, GABARAPL1
